Organism: Homo sapiens
Source: Harmonizome dataset LINCS L1000 CMAP CRISPR Knockout Consensus Signatures
Set type: gene perturbation
Association: gene-gene associations by differential expression of gene A following perturbation of gene B
Measurement: gene expression by L1000 assay

Increased expression (250):
CXCL14, HOXC6, PLK1, POLE2, DEGS1, SLC3A1, CXCL12, FASN, LORICRIN, WDR7, GRB14, RPA3, DEFB1, RAPSN, BIRC5, GPSM2, DLGAP5, AQP3, IMPA2, NVL, HMGB3, FADS1, SNCA, ECI2, TFF3,
HOXC10, TMEM45A, DCXR, CIT, TMSB15A, TYRP1, CDCA4, SCD, RTN1, HADHA, RPS4Y1, HOXB6, ASF1B, RNASEH2A, KRT2, FST, INSIG1, SPC25, PCK1, KRT1, S100A7, PIMREG, PRDX4, FXYD2, PRIM1,
LSM2, FTO, HAL, CCNF, AGTR1, OIP5, LPAR1, ANPEP, NUSAP1, DSC1, RUVBL1, PRDX2, SDC1, EAPP, GNAI1, BEX1, KIF20A, CYB5A, PDZK1, PFKL, MYCN, HPF1, FAR2, SUCLG2, NEIL3,
SNRNP40, PRKAR2B, CALML5, ACAA2, PBK, DCLK1, THYN1, TDP1, KIF15, NPTX2, TXNDC9, NSD2, THBS1, JPT2, SMC1A, SIVA1, VRK1, GCA, GAS1, RMI1, SLC37A4, CDC20, TPX2, PDCD4, MAB21L2,
CDCA3, SNRPG, MCM6, TPPP3, PECR, DNASE1L3, WDR76, ARG1, AURKB, PLSCR4, CDKN3, CEBPA, GINS2, SLC27A2, MMP1, OGDHL, TXN, PTGER3, MMP3, MAP2K6, FANCI, PTTG1, OLFM1, TMEM38B, CYFIP2,
HOXB2, FOXM1, GAL, CCNA2, SLC39A8, PBLD, STEAP1, MYBL2, EGLN3, IL1B, HMGB2, HELLS, KIF11, GLB1, TMEM176B, LCE2B, TMEM176A, NR2F2, GRAMD1C, RBM3, CDC7, CALML3, TECR, BARD1, TMPO,
SEPTIN10, CLEC11A, TEX30, ANO10, CDK1, KHK, LSM5, HMMR, KIF20B, IPO13, GBA3, CPOX, IDH2, TNFSF13B, LSM4, VANGL1, AOX1, SPINK5, FCER1A, PRPF4, PRC1, MMRN1, RELN, NCAPG2, DCK,
FLOT2, CDT1, ATP2C2, GEMIN2, NREP, MYH11, NFKB2, PHGDH, ARL3, DTYMK, LEFTY1, ACYP1, CDH1, CD36, TFDP1, SPAG5, ITGA2B, NELL2, JAG2, GTSE1, PPA2, DSG1, LEPR, ITGB3BP, PRG2,
XPO7, NPY1R, LIG1, LBR, SGPP1, CXADR, ELANE, NUDT1, RNF138, PTPN3, ASPM, RAB38, GGH, SYT1, CENPF, PRKACB, PLN, CRYL1, SETBP1, HSD11B2, STMN1, CTSV, RNF144A, PLAT, AKAP8,
FBXO28, KRT10, ENO1, TFPI, TMEM14B, TMEM106C, ARHGEF10, MCM2, TROAP, RRM2, FRZB, SERPINB4, CENPX, PXMP2, EIF4EBP1, ARHGAP19, ADH5, ELOVL6, ESD, DARS2, DEPDC1, TSPAN4, KIFC1, F2R, CASP2

Decreased expression (249):
AMIGO2 XIC KRT7 KRT19 GPRC5A DHRS2 TPD52L1 MYBPC1 IKBKE RELB DNAJA3 ANXA3 CADM1 MET ZNF91 STC2 ALOX5 HMOX1 ATF3 DUSP5 SMAD7 SRC CXCL10 ASNS TACSTD2
DKK1 AGR2 AKR1B10 IFI27 LAMB3 GOLGA8A TENT5A CHI3L2 CTSA NRCAM H2BC12 ABAT SLC2A5 GALNT7 LGALS3BP PAK1 HPGD TRIM22 CUX1 CLIC3 HACD1 CXCL13 TBX3 METRN NLRP2
TNFRSF12A TMPRSS11E PSAP RND3 MICAL2 ARHGEF12 SIK1 SLC7A11 CKM HSPA1A FXYD3 CHAC1 CEACAM6 PCP4 CTSE CTSB HSPB8 CDKN1A FHL1 RGS13 S100P NEAT1 TNFSF10 ZMAT3 EGFL6
GBP2 SLC24A3 FNDC3B CX3CR1 CHPT1 XAF1 HSPH1 TMEM100 GLS GCLC ACTC1 PRSS23 ID1 GLUL SENP6 COG7 MX1 EFNB2 TM4SF1 DNM1L GBP1 ANXA1 MIR22HG CRYAB NIBAN1
KLHL41 GJA1 MMP7 PBXIP1 FHL2 MVP PPFIA1 ID2 SLN IER5 MYC TESC H2BC21 POSTN SSX1 STK38L ACTA1 IFI16 GATA6 DEPTOR KANK1 S100A10 RBMS1 JUNB BMP2
SLC38A1 ABCC1 MXRA7 RHOBTB3 PSCA GPX2 TLE4 LHFPL2 VLDLR BIK PGGHG TUFT1 CDR2 MPPED2 TNNC1 H2BC5 AREG IRF9 RRAGA ZNF281 IL1RN WIF1 SFTPB BCL3 MAP1LC3B
HOMER1 GRAMD2B GNAS KRT81 ITGA3 UTP14A VAMP1 TUG1 CD69 ISG20 AIM2 HIRA FOSL2 PLK2 TNFAIP3 TCTA NUPR1 TPM2 EMP1 RSRC2 NDNF KTN1 PDE8B ESF1 ARPP21
EZR ABLIM1 HLA-DRB1 IRF7 ARL14 KRT13 SLC2A10 STAT6 KCTD5 USP47 STK26 PFKP UBE2H CSAD AKAP17A ZNF117 SCRG1 CDC50A CCDC88A COL11A1 TIPARP TCIRG1 PMAIP1 BTF3P11 GRN
C1S SULT1C2 ATF7IP ENTREP1 SP100 FOXF2 IL32 ACTN1 KLF2 STAT1 ACTN2 AMDHD2 YBX3 BTG2 MID1 TNFRSF21 CHRNA1 CX3CL1 KRT8 LAMC2 SPOCK1 STAM TAF1D ZNF394 SLC35D1
GCNT3 SOBP PITX1 PDE4DIP CPD PGC CUL1 RUBCNL KRT17 LBH TTN VGLL4 OFD1 CHST15 SOX9 KDM5B SERPINB8 EIF2AK3 SERPINA3 SULT1A1 ANXA10 EIF5A CSRP3 TNFAIP2

Set: ITGA1
integrin, alpha 1. This gene encodes the alpha 1 subunit of integrin receptors. This protein heterodimerizes with the beta 1 subunit to form a cell-surface receptor for collagen and laminin. The heterodimeric receptor is involved in cell-cell adhesion and may play a role in inflammation and fibrosis. The alpha 1 subunit contains an inserted (I) von Willebrand factor type I domain which is thought to be involved in collagen binding. [provided by RefSeq, Jul 2008] (NCBI Entrez Gene Database, 3672)
Link: https://ncbi.nlm.nih.gov/gene/3672
